Gene list: Impact Erythroid Progenitor Differntiation GSE125196 2
Species: Homo sapiens
Database: Enrichr library RNAseq Automatic GEO Signatures Human
Study: GSE125196
Set type: genes differentially expressed between conditions of a GEO RNA-seq study

Up-regulated or higher (250):
ACSBG1 ACTA2 ADAMTSL4 AGRN AK4P1 ANKRD13C-DT ANO8 AP3D1 ARRDC4 ATN1 ATP8B3 ATXN2 BAG3 BHLHE40 BTBD2 CABIN1 CBFA2T3 CCNJL CD7 CDC25B CDC42BPB CDKN1C CEMP1 CEP250 CH507-9B2.9
CHERP CIMAP1D CMIP CNOT12 CNOT3 COL18A1 COL1A1 COL23A1 CPED1 CPSF1 CRTC1 CTD-2369P2.12 DAG1 DES DHTKD1 DLK1 DMPK DNM2 DOT1L DVL1 ECE1 EEF2K EGLN1 EGR1 EMP2
ENGASE ENO2 EPHB6 EPN1 EVA1C FAM229A FAM234A FAM81B FBRSL1 FGFRL1 FHL3 FLT1 FLYWCH1 FN3K FOXO6 FZD4 FZD7 GALC GAS6 GATAD2B GCN1 GOLGA8B GP1BB GPR155 GPRASP3
HERC2 HERC2P2 HIF3A HLA-DPB1 HPS4 HSPE1P3 HSPG2 HTRA3 ICAM5 IER2 IFT172 INPP5D INTS3 IPO5P1 IRF2BP2 ITGB3 JUP KCNQ4 KIFC2 KLC3 KLF10 KLF16 KRT18 KSR1 LEPR
LGALS3BP LINGO1 LRP5 LTBP3 LTBP4 MAN2C1 MAP1S MAPK8IP3 MARK4 MAVS MED25 MGAT3 MICALL2 MIDN MINK1 MLLT1 MLXIP MMP17 MT-ND5 MT-ND6 MT1E MT1H MT1X MT2A MTCO1P22
MTCO1P40 MTCO2P22 MTND1P23 MTND4P12 MTSS1 MXRA8 MYLK MYO1C MZF1 NAV1 NBPF25P NDUFV2P1 NECTIN2 NFIC NFIX NHP2P1 NHSL3 NPIPB9 NRARP NSG1 NUMBL NUP210 OBSL1 OR2W3 ORAI3
PALM PCED1A PCSK4 PELP1 PEX6 PFKFB3 PHRF1 PIAS3 PIEZO1 PLBD2 PLCB3 PLCXD1 PLOD1 PLXNB2 PML POM121C PPP1R3C PRKACA PRKAR2A PRKCA PRKCSH PROSER1 PRR12 PRR14 PRRC2A
PRRC2C PRXL2B PTGS1 PYROXD2 RAB11FIP3 RAVER1 REC8 RFX1 RHPN1 RIPOR1 RNASE1 RNF208 RP11-109L13.1 RP11-159J3.1 RP11-673C5.1 RP11-846F4.6 RP3-465N24.5 RPSAP53 SACK1F SCAF1 SCRIB SEMA4B SEMA4C SEMA7A SERPINE2
SETD1A SF1 SF3A1 SF3A2 SKIC2 SLC30A6 SLC41A1 SLC6A19 SLC6A8 SMARCA4 SPPL2B SREBF1 SS18L1 ST3GAL1 STPG3 SULT1A3 SV2C SYMPK SYNGAP1 TFR2 TGFB1 TLE3 TM9SF4 TMEM191B TMEM94
TNFRSF14 TNFSF9 TOM1L2 TPCN1 TTLL3 TTYH2 TUBG2 TXNIP VEGFB XIAP YLPM1 ZBTB20 ZBTB34 ZDHHC8 ZIC2 ZMAT3 ZMYM3 ZNF501 ZNF558 ZNF562 ZNF574 ZNF628 ZNF865 ZSCAN18 ZSWIM1

Down-regulated or lower (250):
ABCD3, ABHD13, AC024592.12, ACBD5, ACKR1, AGA, AGGF1, ANXA3, ANXA5, AP000580.1, AP1AR, AP1S2, AP5M1, ARG1, ARL16, ARL9, ARPC5, ASNSD1, ATP6V0E1, B2M, BAG1, BCAS2, BCL2A1, BEX4, BICD1,
BLOC1S1, BLOC1S2, BRCC3, BUD31, C19orf25, C1orf162, CAPRIN2, CASP7, CCDC126, CCDC13, CCDC50, CCDC68, CCDC90B, CCDC91, CCPG1, CCZ1B, CD14, CD300LF, CD302, CEP63, CEP85L, CHCHD2, CHCHD7, CHMP2B, CHMP4B,
CHN2, CHORDC1, CHURC1-FNTB, CLGN, CLTB, CNIH4, COMMD5, COX6A1P2, CPQ, CREB3, CRIP1, CTD-2026D20.3, CTD-2583A14.10, CTD-3105H18.14, CYB5A, CYB5R4, CYBB, CYREN, DEGS1, DENND10P1, DERL2, DPH3, DYNC1LI1, EIF2B1, ELF2,
EMC3, EML4, ERCC8, ESCO1, ESS2, ETAA1, ETFRF1, EVI2A, FAIM2, FAM120AOS, FBXL3, FBXO4, FCGR1A, FDX1, FMC1-LUC7L2, FUCA1, GATM, GCA, GIN1, GK, GLIPR2, GNAI3, GNG10, GOLGA5, GOT1,
GTF2B, H1-0, HACD1, HAX1, HBD, HLA-A, HLA-B, HLA-C, HMGB1P5, HMGB1P8, HP, HSD17B4, HSPE1-MOB4, IDI1, IER3IP1, IGSF6, IL5RA, ILKAP, IMMP1L, ISCA1, ITM2B, JDP2, KCNJ2, KIAA0040, KIF9,
KRCC1, LGALS8, LMO4, LPGAT1, LYSMD1, MAP1LC3B2, MAPKAP1, MASTL, MBLAC1, MCUB, MED30, METTL9, MFSD2B, MIA2, MIS12, MTARC1, MYL12B, NAMPTP1, NAPRT, NFU1, NGRN, NIPA2, NKG7, NMI, NPL,
NRBF2, NUB1, ORC3, ORC5, OSGIN2, PARP9, PCGF1, PCK2, PDCD6IPP2, PDZK1P1, PELO, PIGX, POMZP3, PRDM5, PRELID3B, PRRG3, PSME2, PYROXD1, RAB18, RAB5IF, RBM4B, RESF1, RGPD1, RNF13, RNF146,
RNF185, RP11-176H8.1, RP11-195B21.3, RP11-313J2.1, RP11-329A14.1, RP11-424C20.2, RP11-61N20.3, RP11-762I7.5, RP11-977G19.10, RPGR, RPS6KA6, RSU1, RTN3, SBF2, SC5D, SEC11C, SEC22B, SELENOS, SETD9, SFMBT1, SH3KBP1, SLC35A5, SLC35G1, SLC71A3P, SNX2,
SOCS6, SPART, ST3GAL6, STK39, STOML1, STRC, STX18, STXBP3, SURF1, TATDN3, TBC1D15, TBK1, TCTA, TDP2, TERF1, TEX30, THAP10, TLCD1, TMA7, TMEM115, TMEM267, TMSB4X, TNPO1, TRAM1, TRAPPC4,
TRIM21, TRMO, TSACC, TSEN15, TSNAX, TUBE1, TXNL4B, TXNRD1, UBE2F, UBE2J1, UBXN2B, UCK1, VAMP7, VPS29, WDR20, XBP1, XPA, ZDHHC13, ZMAT2, ZNF267, ZNF326, ZNF441, ZNF569, ZNF92, ZNHIT3
